# ZNF319

Organism: Homo sapiens
Source: CM4AI KOLF21J CRISPRi Gene Perturbation Atlas, Harmonizome

Up-regulated genes (239):
GPR50, SPINK13, CHRM1, CIMIP5, GNPTG, ASB17, PFKM, ASB5, ADGB, SYCP2, SLC6A7, DRC1, SLC9A2, ITIH2, OAS3, DNAJC28, OR10A3, PAX6, AOAH, BLOC1S3, CELA3A, OR9H1, DTX1, FRS2, BHLHA9,
KAT2A, OR56A4, H2BW1, AP5S1, CYP2A6, ZNF556, POLDIP2, PCDH8, SH2D4B, SLC6A13, CSAG1, NOXRED1, AVP, C19orf67, C18orf63, SPON2, RSPH10B2, MAPDA, SSUH2, TNN, CPA2, ODF1, HPX, MYL7, CCNB3,
SLC6A3, CSGALNACT1, EPHB3, C16orf54, MYOT, NPAS4, SPAG8, TMSB10, LTB4R2, CIRSR, SRSF7, DTNBP1, NKPD1, PRSS21, UFM1, AGBL4, TRMT61A, POSTN, KLHL34, SIK1, PCDHA5, OR51M1, BEND2, CLEC14A, DRC8,
CTRC, CACNA2D4, OR52N2, GFI1B, LRRIQ3, TRAF1, OLAH, KCNRG, PERM1, PRSS53, PGA3, HHLA2, THSD8, TMIGD2, KASH5, PCDHGA4, ABHD15, CCDC158, NDUFB2, ASPA, FGF19, LMX1A, LIF, ARFGAP2, CASP4,
IL21R, CMPK2, FAM90A26, APOD, CHRNA4, WDR97, NME7, RTP1, SLC28A2, LMO2, DNAJB13, KIF5A, SLC15A5, TNPO1, LRRC1, HYDIN, LOC114841035, ERLIN2, TTC22, GSTA1, KDM6B, EIF2S3B, SLC22A24, HTR3C, TTC36,
CEP295NL, EPCIP, SUGP1, SPATA9, FRK, PASD1, ZFP30, TOMM6, UBFD1, ACSM4, COX7A2, TMPPE, FOXP3, PSD, HRH1, GJA5, KIF12, TAS2R46, EPN3, APOH, SNAI2, NRGN, MRC1, ATXN3, DGCR6,
MED14, ZNF492, ISLR2, LYST, KRT86, IL32, FSHR, SLC37A3, CD19, CLDN22, PLA1A, C22orf42, GALR3, HRCT1, SMIM5, PRPH2, LITAFD, RMI2, MEIG1, VCX3B, SLC10A6, MISP3, FCGBP, ATP13A5, ALPK1,
SLC25A48, ALK, KHDRBS3, SYTL3, TPTE, DNAJC7, SUMF2, SRGAP2, MIXL1, RPP21, GUCY2F, MARCHF10, DNM2, GOLGA6L4, EZHIP, UPF1, TUBB1, C20orf202, MMD, GIPC3, SCYL2, ITIH6, SLC23A3, TMEM275, PDGFB,
CCR4, SEMA6C, GPRASP1, PSD2, GPR18, HTD2, SLC16A8, GPR17, CFAP47, PCDHGA11, ZFP57, NTRK1, ZNF503, RUFY4, LRRC73, SPDEF, ODAPH, BHLHE40, SMIM22, GBX1, MUCL3, CD84, CALML6, FBN3, TOP1,
SCNN1D, BOLL, CLEC4D, ANKRD53, LRRC55, AGTR1, SP9, FAM131C, SDSL, NAT16, PROKR1, BGN, NUDT18, EXOC1L
